# SAMHD1

Organism: Homo sapiens
Source: Harmonizome dataset LINCS L1000 CMAP CRISPR Knockout Consensus Signatures
Set type: gene perturbation
Association: gene-gene associations by differential expression of gene A following perturbation of gene B
Measurement: gene expression by L1000 assay

SAM domain and HD domain 1. This gene may play a role in regulation of the innate immune response. The encoded protein is upregulated in response to viral infection and may be involved in mediation of tumor necrosis factor-alpha proinflammatory responses. Mutations in this gene have been associated with Aicardi-Goutieres syndrome. [provided by RefSeq, Mar 2010] (NCBI Entrez Gene Database, 25939)

Increased expression (250):
GAPDH, USP7, GPX3, LCP1, CLIC5, DACH1, TIMM22, EMP2, PTK2, AQP3, CYP4B1, SLC39A8, SGCB, AKR7A2, MECOM, ANOS1, HBB, LIMCH1, TMSB15A, ADGRF5, RNASE1, CPM, SCD, DEGS1, LAMP5,
ADIRF, TNIP1, MLF1, GNAS, CASP10, FTH1, DNAJA3, LAMP3, UCP2, MORC4, REEP1, EXPH5, ARHGAP29, LPCAT1, GPRC5A, ZBTB38, NMU, TUBA4A, ANXA3, EFNB2, TNNT1, BRD2, SFTPD, PAPSS2, MSLN,
SLPI, SNHG32, NEDD9, KAZN, LMO2, CADM1, TENT5A, C8orf33, NAA15, MGLL, MUC4, ITIH5, FCGR3B, NHS, IFI44L, CXCL14, ZDHHC11, TGFBI, CPE, TPD52, NEBL, VWF, H1-2, ARHGEF12, FRZB,
GALNT6, PSMA7, S100A8, TMEM100, HLA-DQA1, IFI27, TM9SF3, SOWAHC, COX5A, DMBT1, FOXF1, CCL20, GUSBP3, DOCK9, AGR2, KCNS3, CA2, IFI6, PBK, TSPAN8, DOCK4, PLAT, KLF5, TRIM36, HSPB8,
SCGB1A1, BCAS1, CDH5, PDZD2, OLR1, OTULINL, BCAS2, EDNRA, RAI2, EPCAM, FAM171A1, SLCO3A1, PUF60, CRK, SLIT2, PTGER4, PCSK6, CLEC3B, ALOX5, ELOVL2, RPS14P3, RNF167, CHI3L1, TFPI, PARP8,
MYO6, IQCK, C7, NDNF, FAM13B, RPS4Y1, EPS8, SFTPA2, LSM3, ELF4, IFIT1, SLC43A3, PRPF40A, UBE2E1, RAB5A, ACKR3, BBX, PER2, LOC105375355, ZNF160, HMGCS1, NDUFAF3, TCIM, FBXW12, CLGN,
AKR1B1, BAG3, CYC1, FABP4, ATG3, KCNJ15, PDLIM3, TPPP3, PODXL, DHRS2, WWC1, OAS3, MBD2, TUFT1, ADH1B, WSB1, EPPK1, SNRPF, EMC3, SFTPC, ABCC3, TBCA, UBE2S, IFIT3, RAPGEF5,
ALOX15B, MTDH, SYNJ2, NPTX2, COX17, TXNL4A, KLHL23, BTBD3, HNRNPA3, MCAM, TYROBP, ISG15, SIDT2, POLR2I, ENC1, AOC1, GIMAP6, NINJ2, MEF2C, LRRC1, PLAAT3, G0S2, AXL, MBL2, ATP5IF1,
PLA2G2A, RGCC, NVL, CP, CDS1, NR2F2, VSIG4, VAMP3, NRCAM, TSPYL5, ALDH3A2, ATP6V1B1, TSPAN15, MICB, ALDH1A2, DHDDS, QPRT, RGS10, LGALS1, SLC7A11, MSR1, ELOC, RNASET2, ATP6V1A, GAREM1,
CCT5, MLLT3, IFT57, AGTR1, CUL3, MIR22HG, KLHDC10, RSAD2, SNRPG, MS4A4A, SYT17, BST2, SMAD6, S100P, ARPC2, DAXX, TMEM164, CDV3, PSMD8, CHMP2A, OSBPL3, TBC1D4, GUSB, MMP7, LRP4

Decreased expression (249):
SIRT3 GLOD4 KRT15 CST7 TPD52L1 RHOB TGIF1 CIAO3 DNMT3A SLC2A3 FGB KRT14 XIC MAGEA3 YWHAH SFRP1 POSTN SLC16A1 SPRR3 POLG2 ANPEP SPOCK1 CXCL12 IKBKE PRKCA
VCAN PDGFC IGFBP6 CDK14 AKAP7 NLRP2 SERPINB3 APOBEC3B PACSIN3 ALB JCHAIN THBS2 IDE RIPOR2 APOB ANKS1B KRT5 FGA CNN3 MT1X CSRP3 LY6D RALB TTR TPK1
SERPINB4 APLP2 GULP1 KRT6A CXCL13 DUSP2 IRF4 PRKCB CNN1 COL6A2 DDIT4 CHAC1 CTSZ ADD3 DSG3 ACAP1 SULF1 ALG6 TPM2 PCP4 CTSB IGFBP5 KRT6B TYR OAT
MICAL3 GSTA1 SERPINF1 SYNE3 MSMB PLCB1 GABBR1 SPRR2B MT1G DUSP5 AZGP1 CMAHP TMEM135 VPREB3 ATP8B4 IL2RG YWHAZ CPA3 KRT17 MMP9 TRAF5 TRIM22 TNFSF4 EXTL2 PRR16
IARS2 FGG CD200 RGS4 SERPINB2 EVL IGLL1 EREG PER1 PRODH CHKB GZMB NIBAN1 RANBP1 COL6A1 MPO SPRR1B FGFR3 ETHE1 CD69 LRRC40 LTBP1 H1-0 TLR4 LMOD1
SH3TC1 GDF3 NFE2 PMEL ZFP36L2 SLC38A10 NTS PHYH DPYD MPST AHSG ABCB1 MAL OGT HEPH ATP6V1D COL6A3 SERPINA3 CYTL1 LSP1 COL15A1 MME PIM1 PTH2R ZEB2
SMCO4 PRR5 AKR1B10 IFNG CD19 HLA-B CPOX VTN FLNA ALDH5A1 ENAH SPRR1A MYB VASP IGFBP4 SPOP NF1 CD9 STRN3 TSPOAP1 HOXB2 PXDN C1RL PLCXD1 AMACR
ITGB4 SELENOT ZSCAN18 APOA2 GBA1LP NR0B1 PDIA6 ACADM APOA1 GZMK SCPEP1 ADGRE1 NDRG4 TRIB2 IDH1 SPON2 UGT2B28 TP53I3 GJA1 PKP1 KRT16 IL1A PDE8B CALD1 SERPINE2
SELL SLC7A5 GAS1 RCAN1 CYP2C9 NR1H2 CALB1 IL1B PCTP RHOC RPS26 ALDH1A1 SEL1L ACTB TNFRSF4 CD79A RPS6KC1 IGFBP2 MAP1A TRMT61B MSL1 BBOX1 MAGEA12 FAM3C POLR2D
PAGE4 MZB1 EHHADH B4GALT6 RELB XCL1 ENTPD1 PHLDA1 ASNS MEAF6 SLC1A4 UXS1 CLDND1 EAPP APOH RAD23B SIRPA SPINK1 NIPSNAP1 APOC3 FBXL7 MID1IP1 CBS MT2A

Link: https://ncbi.nlm.nih.gov/gene/25939
